Organism: Homo sapiens
Source: Enrichr library RNA-Seq Disease Gene and Drug Signatures from GEO
Set type: genes differentially expressed between conditions of a GEO RNA-seq study
Resource: http://www.ncbi.nlm.nih.gov/geo/

Up-regulated or higher (498):
AARS1, ABCF2, ABRACL, AEN, AGPAT2, AIG1, AK1, AMD1, ANAPC13, ANKRD11, ANTXR2, ANXA1, AP2S1, APMAP, ARF1, ARF4, ARHGDIA, ARHGEF2, ARPC1B, ARPC4, ARPC5L, ASNS, ATF4, ATF5, ATF6,
ATG101, ATP1A1, ATP1B3, ATP5F1B, ATP5F1E, ATP5MJ, ATP5MK, ATP6V0B, ATP6V0C, ATP6V0E1, ATP6V1G1, AUP1, BAK1, BCAP31, BCL2L1, BSG, BUB3, BUD31, C19orf48P, C1QBP, CALU, CANT1, CANX, CARS1, CASP4,
CCN1, CCN2, CCT2, CD151, CD164, CD63, CD81, CD9, CDC123, CDC37, CDC42, CDC42EP1, CDCP1, CDKN1A, CEBPB, CEBPG, CFL1, CHAC1, CHCHD2, CHD4, CHMP4C, CHPF, CHTF8, CLCN3, CLCN7,
CLIC4, CNBP, CNIH1, CNPY2, COLGALT1, COX6A1, COX8A, COXFA4, CSRP1, CTSA, CTSC, CTSD, CTSL, CYCS, DAD1, DAZAP1, DBN1, DCTPP1, DDOST, DDX21, DDX39A, DDX3X, DDX5, DEGS1, DERL1,
DHCR24, DNASE2, DPM2, DUSP2, DUXAP9, EDF1, EGR1, EIF1, EIF1AX, EIF1B, EIF2S1, EIF2S2, EIF3A, EIF3I, EIF3M, EIF4A1, EIF4EBP1, EIF4G1, EIF4G2, EIF5, EIF5A, EIF6, ELOB, ELOC, ELOVL1,
EMC7, EMP1, EPRS1, ERH, ERP29, ERVK3-1, ETF1, FABP5, FADS3, FIS1, FKBP1A, FLOT1, FTH1, FUCA2, FUS, FXYD5, G0S2, G6PC3, GADD45A, GADD45B, GARS1, GBA1, GDF15, GFPT1, GFPT2,
GHITM, GIPC1, GLRX3, GNG10, GNG12, GOLM1, GOT1, GPAA1, GPAT4, GPT2, GRINA, GRN, GSTP1, GTPBP2, H1-10, H2AX, H2AZ1, H3-3B, HACD3, HARS1, HAX1, HERPUD1, HES6, HEXA, HINT1,
HLA-C, HLA-E, HM13, HMGN2, HMOX1, HNRNPA1, HNRNPA2B1, HNRNPA3, HNRNPAB, HNRNPDL, HNRNPH1, HNRNPH3, HNRNPM, HSD17B10, HSPA5, HSPA9, HYOU1, IARS1, IER2, IER3, IFI16, IFRD2, IL32, ISG20, ITPRIP,
JAGN1, JTB, JUNB, KLF2, KLHL21, KPNA2, KPNA4, KPNB1, KRT18, LAMB3, LAMP1, LAPTM4A, LMAN2, LOC102724594, LRP10, LSM4, LY6E, M6PR, MAF1, MAP1LC3B, MAP2K3, MARS1, MCFD2, MCL1, MCM7,
MET, MFSD12, MGLL, MICALL1, MKNK2, MLF2, MOCOS, MRFAP1, MRPL41, MT-ATP6, MT-CO1, MT-CO2, MT-CO3, MT-CYB, MT-ND1, MT-ND3, MT1E, MTATP6P1, MTDH, MTHFD2, MTND1P23, MTRNR2L1, MTRNR2L12, MTRNR2L8, MYDGF,
MYL12B, NARS1, NDUFA13, NDUFB9, NEDD8, NFE2L1, NFKBIA, NGRN, NME1, NOP10, NOP16, NOP56, NOP58, NRBP1, OAZ1, OCIAD1, ODC1, PA2G4, PCK2, PDCD11, PDCD6, PDIA3, PEA15, PFDN1, PFDN2,
PFN1, PHB1, PHC2, PHGDH, PHLDA2, PKMYT1, PLAUR, PLCG2, PMM2, PNP, POLE3, POLR3H, POMP, PPIA, PPIB, PPIF, PPP1CA, PPP1R15A, PPP2CA, PPT1, PRDX5, PRELID1, PRMT1, PRMT5, PRNP,
PSAP, PSAT1, PSMA7, PSMB2, PSMB3, PSMB4, PSMB5, PSMB6, PSMB7, PSMB8, PSMD2, PSMD8, PSMD9, PSME3, PTDSS1, PTP4A2, PVR, PYCR1, QSOX1, RAB2A, RAB7A, RACK1, RAN, RBCK1, RBM14,
RBM3, RBM4, RBM8A, RBMX, RCN1, REEP5, RER1, REXO4, RHOA, RHOB, RHOC, RNASEK, RNF187, RNPS1, RP11-468E2, RPL22L1, RPN1, RPN2, RPS15, RPS9, RSL24D1, RTN4, RUVBL1, S100A11, S100A16,
S100A2, SACK1A, SARS1, SAT1, SCAMP2, SEC11A, SEC61A1, SEC61B, SELENOS, SEPHS2, SERF2, SERP1, SERPINB8, SESN2, SET, SF1, SF3B4, SFPQ, SGPL1, SGTA, SH3BP5L, SHMT2, SIGMAR1, SLC16A1, SLC1A4,
SLC1A5, SLC25A39, SLC25A5, SLC27A4, SLC29A1, SLC30A1, SLC31A1, SLC35F2, SLC35F6, SLC38A1, SLC38A2, SLC39A1, SLC39A14, SLC39A7, SLC3A2, SLC4A2, SLC52A2, SLC5A6, SLC7A1, SLC7A11, SLC7A5, SLX1A, SMAGP, SMURF2, SNF8,
SNHG32, SNRPA, SNRPB, SNRPC, SNRPG, SNU13, SPHK1, SPINT1, SQSTM1, SRA1, SRF, SRPRB, SRSF1, SRSF3, SRSF6, SRXN1, SSBP1, SSNA1, SSR2, SSR3, SSU72, ST6GALNAC4, STRAP, STT3A, SUMO1,
SUN3, SURF4, SYNGR2, SYPL1, TAF9, TAP2, TARS1, TCEA1, TCP1, TEX10, TEX261, TIMM23, TIMM50, TIMP1, TM9SF3, TMA7, TMBIM6, TMCO1, TMED9, TMEM205, TMEM33, TMEM41B, TMEM50A, TMX2, TNFRSF10B,
TNFRSF12A, TOMM40, TOR1A, TRAM1, TRIB3, TRIM25, TSPO, TUBA1B, TUBA1C, TUBB4B, TUFM, TXN, TXNDC12, TXNDC5, TXNIP, TXNRD1, UAP1, UBA52, UBALD2, UBB, UBC, UBE2D2, UBE2D3, UBE2E1, UBE2M,
UBE2S, UBL5, UGCG, UPP1, UROD, VKORC1, WARS1, XBP1, XPOT, YARS1, YBX1, YBX3, YDJC, YKT6, YRDC, YWHAB, YWHAH, YWHAZ, ZDHHC5, ZDHHC6, ZNF354B, ZNF672, ZNHIT1

Down-regulated or lower (497):
ABL1 ACADVL ACTB ACTG1 ACTN1 ACTN4 ACTR1B ADM AHCY AHNAK AHSA2P AIF1L AK4 ALDOA ALDOC ALKBH5 AMPD2 ANGPTL4 ANKZF1 ANXA11 ANXA2 ANXA5 ANXA6 AP000769 AP2B1
AP2M1 APEX1 APP ARHGAP29 ARLN ARRDC3 ASPH ASS1 ATG16L2 ATP5MC2 AXL BAG3 BCKDK BHLHE40 BNIP3L BST2 BTBD2 BTF3 C2CD2 C8orf58 CA9 CALD1 CALM2 CAND1 CAPN2
CAPRIN2 CAST CCNB1IP1 CCNG1 CCNG2 CCNI CCT4 CCT8 CD68 CDCA7L CDK10 CDT1 CENPF CEP250 CIZ1 CLEC11A CLIP2 CLK1 CNN2 CNN3 CNOT8 CORO1C COTL1 COX6C CPNE1
CPNE7 CPSF1 CRABP2 CRAT CRTAP CTC-435M10 CTNNAL1 CTNND1 CTTN DARS1 DCXR DDB1 DDIT3 DDIT4 DDX17 DDX41 DDX50 DECR1 DEK DFFA DLG4 DNAJA1 DNAJB1 DPP7 DUSP1
DUSP5 DYNC1H1 DYNLL1 ECH1 EEF1B2 EEF1G EEF2 EFTUD2 EGLN1 EHMT2 EIF2AK1 EIF3E EIF3H EIF3L EIF4A2 EIF4B EIF4H EIF5B ENO1 ENO2 ENTPD2 ENTR1 ERGIC1 ERO1A ERRFI1
EXOC4 FAM120A FAM162A FASN FEZ2 FHL2 FKBP10 FKBP4 FKBP8 FLII FLNA FRMD4A FRMD6 FSCN1 FTL FXR1 GAA GAPDH GBE1 GCAT GDI1 GIGYF1 GNAS GOLGA2P7 GOLGA4
GOLGA8A GOLGB1 GPI GPSM1 GPX4 GYS1 H3-3A HADHA HBE1 HCFC1R1 HK1 HK2 HLA-A HLA-B HMGA1 HMGA2 HMGB2 HMGN1 HNRNPC HP1BP3 HSP90AA1 HSP90AB1 HSP90B1 HSPA1B HSPA8
HSPB1 HSPD1 HSPE1 IARS2 ICAM1 ID3 IDH2 IFITM2 IMPDH2 INF2 INSIG2 IRF2BP2 ITGA3 ITPR3 IVNS1ABP JUN KAT2A KCNAB2 KDM1A KDM3A KDM4B KDM5C KHDRBS1 LAMB1 LASP1
LCP1 LDHA LDHB LENG8 LGALS1 LRP1 LTA4H LZTS2 MAN1B1 MAN2C1 MAP2K1 MAPK13 MARCKSL1 MCM4 MED15 MIF MINK1 MKI67 MLX MORF4L2 MPI MROH1 MSANTD3 MT-ND2 MT-ND4
MT-ND4L MT-ND5 MT-ND6 MT1L MT1X MT2A MTAP MYC MYH9 MYOF NAB2 NABP1 NACA NAP1L1 NARF NAT10 NCAPD2 NDRG1 NFAT5 NFIL3 NIBAN2 NIPSNAP1 NLGN2 NONO NOP53
NPEPPS NPIPB5 NPM1 NRBP2 NRN1 NUCB1 NUCKS1 NUCLEOLIN NUDC NUMA1 NUP188 NUSAP1 OGA OGT OLA1 OPLAH OXA1L P4HA1 P4HA2 P4HB PABPC1 PABPC4 PAICS PCBP2 PCCB
PDCD6IP PDIA4 PDK1 PDLIM2 PEBP1 PFDN5 PFKFB3 PFKFB4 PFKL PFKM PFKP PGAM1 PGGHG PGK1 PGM1 PHF10 PHF3 PHLDA1 PI4KAP1 PIAS2 PILRB PIM1 PKM PKN3 PLCB3
PLIN2 PLOD1 PNRC1 PODXL POFUT4 POM121C PPME1 PPP1R18 PPP1R3B PPP2R1A PRDX1 PRKAR1A PRKDC PRPF8 PRRC2A PRRC2B PSME1 PTBP1 PTGES3 PTK2 PTMA PTOV1 PTPRF PXN PYGL
RAB13 RABL6 RAD21 RALGDS RHPN1 RIN1 RP11-231C14 RP11-572P18 RPL10 RPL10A RPL11 RPL12 RPL13 RPL13A RPL14 RPL15 RPL17 RPL18 RPL18A RPL19 RPL21 RPL22 RPL23 RPL23A RPL23AP42
RPL24 RPL26 RPL27 RPL27A RPL28 RPL29 RPL3 RPL30 RPL31 RPL32 RPL34 RPL35 RPL35A RPL36 RPL36A RPL36AL RPL37 RPL37A RPL38 RPL39 RPL4 RPL5 RPL7 RPL7A RPL8
RPL9 RPLP0 RPLP1 RPLP2 RPS10 RPS11 RPS12 RPS13 RPS14 RPS15A RPS17 RPS18 RPS19 RPS2 RPS20 RPS21 RPS23 RPS24 RPS25 RPS27 RPS27A RPS28 RPS29 RPS2P5 RPS3
RPS3A RPS4X RPS6 RPS7 RPS8 RSL1D1 RUVBL2 S100A10 S100A13 SAT2 SCD SDCBP SELENON SERPINB1 SERPINB6 SERPINB9 SF3A1 SF3B1 SF3B2 SF3B3 SFXN3 SH3GLB2 SHC1 SLC16A3 SLC25A1
SLC25A23 SLC25A3 SLC25A36 SLC25A6 SLC2A1 SLC75A1 SMARCA4 SMARCD2 SMARCD3 SMS SMTN SND1 SNRNP70 SNX33 SNX5 SPOUT1 SPRY4 SPTAN1 SREBF2 SRRM1 SRRM2 SRSF11 SRSF4 SRSF9 ST13
ST6GALNAC6 STIP1 STK25 STMN1 SUPT16H TBC1D9B TBL1XR1 TCOF1 TGIF1 TGM2 TKT TLE5 TLN1 TMSB10 TNIP1 TOP1MT TOP2A TPD52 TPI1 TPM2 TPM4 TPR TPT1 TRAP1 TRIM28
TSC22D2 TUBB UAP1L1 UBA1 UQCRB UQCRC2 VAT1 VDAC1 VDAC2 VEGFB VMP1 WBP2 WDR1 WEE1 WSB1 XRCC6 YEATS2 YWHAE ZFP36L1 ZNF395 ZNF581 ZYX

Gene list: Salmonella HT-29 cells (shCAP-D3) 0.5hrs GSE62520
Study: GSE62520
